Gene list: IRAK-1-4 Inhibitor I
Species: Homo sapiens
Database: Harmonizome dataset DeepCoverMOA Drug Mechanisms of Action
Link: https://pubchem.ncbi.nlm.nih.gov/compound/11983295
Set type: drug perturbation
Association: gene-small molecule associations by differential expression of gene following small molecule perturbation
Measurement: protein expression by mass spectrometry

High expression (99):
C4BPA, CLK1, KMT2B, CLK4, TTN, HBA1, APOE, MLH3, CLK3, GREB1, BBS9, CLK2, FBXL8, NR4A2, NR1D2, ICAM5, CFAP58, PMS2, SESN1, C4orf33, JMJD8, ACTR1B, PCK2, SESN2, MOCS2,
GTF2A1, SLC29A2, ZNF623, CDC37, MALRD1, CUL7, ULBP1, FGA, MTHFD2L, P4HTM, PEX26, RNFT2, COASY, RFX7, NSMCE4A, ROR1, LMOD1, ADCY10, RAD52, SLC39A3, TUSC2, NAA80, PTPN21, AP1G2, FBXW8,
CDKN1A, TMC4, ACTN3, SYTL1, RPL26, KRT8, SLFN5, LIMCH1, NUDT18, KIAA0825, ACVR2A, DALRD3, SLC38A7, LMCD1, FBXL6, ACD, TACSTD2, TMED3, RPL36A, DCAKD, SLC7A11, NAPRT, PHYKPL, HNRNPA2B1, MIB2,
FIZ1, ISYNA1, SLC1A4, GATD1, H1-6, MST1R, GSTA1, ASPHD2, CHKB, CENATAC, SLC7A1, TTC38, FBXL15, CCNDBP1, WDR90, TCEA2, EWSR1, NOP10, HSCB, MAST1, MKNK2, HNRNPR, TLE2, ECI1

Low expression (99):
- PAH (phenylalanine hydroxylase)
- TATDN2 (TatD DNase domain containing 2)
- FDFT1 (farnesyl-diphosphate farnesyltransferase 1)
- ADAM19 (ADAM metallopeptidase domain 19)
- TLE5 (TLE family member 5, transcriptional modulator)
- PLPP3 (phospholipid phosphatase 3)
- WDR25 (WD repeat domain 25)
- MSMO1 (methylsterol monooxygenase 1)
- HMGCS1 (3-hydroxy-3-methylglutaryl-CoA synthase 1)
- HMGCR (3-hydroxy-3-methylglutaryl-CoA reductase)
- F3 (coagulation factor III, tissue factor)
- TAF1L (TATA-box binding protein associated factor 1 like)
- PCBD1 (pterin-4 alpha-carbinolamine dehydratase 1)
- IVNS1ABP (influenza virus NS1A binding protein)
- REEP3 (receptor accessory protein 3)
- TMEM200A (transmembrane protein 200A)
- CEP55 (centrosomal protein 55)
- ARHGEF37 (Rho guanine nucleotide exchange factor 37)
- SOX4 (SRY-box transcription factor 4)
- ANTXR2 (ANTXR cell adhesion molecule 2)
- NOVA2 (NOVA alternative splicing regulator 2)
- EXPH5 (exophilin 5)
- NES (nestin)
- BTBD8 (BTB domain containing 8)
- SQLE (squalene epoxidase)
- CHST7 (carbohydrate sulfotransferase 7)
- TMCC1 (transmembrane and coiled-coil domain family 1)
- F10 (coagulation factor X)
- RAB40C (RAB40C, member RAS oncogene family)
- BBS2 (Bardet-Biedl syndrome 2)
- PLAUR (plasminogen activator, urokinase receptor)
- DAAM1 (dishevelled associated activator of morphogenesis 1)
- PFKFB4 (6-phosphofructo-2-kinase/fructose-2,6-biphosphatase 4)
- LOXL2 (lysyl oxidase like 2)
- MYT1 (myelin transcription factor 1)
- PABPC1 (poly(A) binding protein cytoplasmic 1)
- TMTC2 (transmembrane O-mannosyltransferase targeting cadherins 2)
- IFI35 (interferon induced protein 35)
- LYPD3 (LY6/PLAUR domain containing 3)
- TSPAN5 (tetraspanin 5)
- FAR2 (fatty acyl-CoA reductase 2)
- CLCN3 (Cl-/H+ antiporter 3)
- SGSH (N-sulfoglucosamine sulfohydrolase)
- KDM4C (lysine demethylase 4C)
- TTC3 (tetratricopeptide repeat domain 3)
- RNF17 (ring finger protein 17)
- SLC35A5 (solute carrier family 35 member A5)
- KLK6 (kallikrein related peptidase 6)
- SEC14L1 (SEC14 like lipid binding 1)
- SH3RF2 (SH3 domain containing ring finger 2)
- PWWP3B (PWWP domain containing 3B)
- HIF1A (hypoxia inducible factor 1 subunit alpha)
- CEP43 (centrosomal protein 43)
- ITGA1 (integrin subunit alpha 1)
- NPDC1 (neural proliferation, differentiation and control 1)
- MLPH (melanophilin)
- PHF1 (PHD finger protein 1)
- ENO1 (enolase 1)
- ADGRF1 (adhesion G protein-coupled receptor F1)
- CRIM1 (cysteine rich transmembrane BMP regulator 1)
- CMC4 (C-X9-C motif containing 4)
- NFATC2 (nuclear factor of activated T cells 2)
- UBE2Q2 (ubiquitin conjugating enzyme E2 Q2)
- PER2 (period circadian regulator 2)
- GAS2L3 (growth arrest specific 2 like 3)
- WNT16 (Wnt family member 16)
- PDP2 (pyruvate dehydrogenase phosphatase catalytic subunit 2)
- ATP5PF (ATP synthase peripheral stalk subunit F6)
- LPCAT3 (lysophosphatidylcholine acyltransferase 3)
- RALGPS2 (Ral GEF with PH domain and SH3 binding motif 2)
- SMAD3 (SMAD family member 3)
- ATG4A (autophagy related 4A cysteine peptidase)
- SURF2 (surfeit 2)
- GJB3 (gap junction protein beta 3)
- KIF20B (kinesin family member 20B)
- TPM2 (tropomyosin 2)
- RABGAP1L (RAB GTPase activating protein 1 like)
- PLK1 (polo like kinase 1)
- STMN3 (stathmin 3)
- PTK6 (protein tyrosine kinase 6)
- SPIN4 (spindlin family member 4)
- DNMBP (dynamin binding protein)
- HAS3 (hyaluronan synthase 3)
- MEX3A (mex-3 RNA binding family member A)
- SORT1 (sortilin 1)
- DEGS1 (delta 4-desaturase, sphingolipid 1)
- PTBP1 (polypyrimidine tract binding protein 1)
- PLEC (plectin)
- LDLR (low density lipoprotein receptor)
- BAIAP2 (BAR/IMD domain containing adaptor protein 2)
- STK17B (serine/threonine kinase 17b)
- MSRA (methionine sulfoxide reductase A)
- NUDT14 (nudix hydrolase 14)
- ABCB1 (ATP binding cassette subfamily B member 1)
- ADIPOR1 (adiponectin receptor 1)
- LAPTM4A (lysosomal protein transmembrane 4 alpha)
- RCAN1 (regulator of calcineurin 1)
- MPDZ (multiple PDZ domain crumbs cell polarity complex component)
- SCLT1 (sodium channel and clathrin linker 1)
